Food-Derived Apigenin Luteolin Introns GSE128097 1
Homo sapiens, Enrichr library RNAseq Automatic GEO Signatures Human

Study: GSE128097
Set type: genes differentially expressed between conditions of a GEO RNA-seq study

Up-regulated or higher (250):
SDC4, CMBL, BIRC3, SOCS4, MSH4, CXCL8, GSDME, NR4A1, TIGAR, PARP8, NDRG1, MYL12A, TMEM47, PIDD1, GPT2, CSNK1E, EDA2R, ZNF697, CD274, IGDCC4, GRPEL1, FUCA1, PPFIA4, ZNF28, ITPRIP,
TP53I3, ATAD1, SESN1, IER3, PLAUR, TMEM128, NFKB2, ATG16L2, VEGFA, PMAIP1, GBE1, ZNF470, MAFF, SLC30A1, HSPA13, GXYLT1, ZNF654, LIMCH1, PAPLN, NME1-NME2, PLK3, TTC17, FEZ1, E2F7, UFM1,
SLC1A5, TVP23B, ZNF468, SLC9A1, VWCE, RBM4, KRCC1, MTRNR2L1, EPHA2, ANKRA2, BTG2, NEDD4L, LAMB3, ZMAT3, LRATD2, ACTA2, NR4A2, HMGCL, DUSP5, BX004987.1, TRIM4, CYFIP2, TGFA, VLDLR, ZNF791,
MTRNR2L6, CTH, SMOX, ARC, ANXA4, STC1, BMP2, DNHD1, MT-ND4L, CSF1, NR3C1, CERS5, DRAXIN, KCNG1, SARS1, ST3GAL1, SESN2, FBXW7, SLFN5, MT-ND5, THBD, LATS2, CDKN1A, KCTD11, RIMKLB,
ERRFI1, PTCHD4, MCTP2, PSAT1, ETV5, PER2, EAF1, EFNB1, SUSD6, C11orf24, MAP1LC3B, MT-ND1, RELT, SERPINB5, BHLHE40, MAST4, CPEB2, FBXO22, RAB39B, CCL20, BCL2L1, TMEM45A, MT-CO1, PLAU, PRKAB1,
CHMP1B, ZDBF2, RP11-611O2.3, BACE1, GPCPD1, TMEM63B, PPP1R15A, AREG, NINJ1, CD59, MTRNR2L11, BLTP3A, CITED2, ZBTB34, ARRDC4, INPP1, DPYSL4, HK2, SLC7A11, YBX3, NECTIN4, BDNF, SAT1, ATF3, KLHL21,
CRY2, SIK1, RP11-777B9.5, TP53INP1, MTRNR2L4, INSIG2, ANKZF1, TM4SF1, MTRNR2L8, TNIP1, TSPEAR, ZFP36L1, CSNK1G1, CCND2, DDX41, GADD45A, NUPR1, ANKRD11, FAM241A, FCHO2, SPRY2, MT-ND4, MAFK, GPATCH2L, SNX18P3,
RRM2B, GPRC5A, CCNT1, RBM14, TCAF2, ASNS, BTG1, FBXW8, TSKU, IKBIP, MAFG, SNX18P12, RPL32P29, FEM1C, MFAP3, DNAJC6, TNXB, NADSYN1, GDF15, SLC1A4, ZBTB43, DCLK1, DCAF10, PCK2, KITLG,
GPR87, FAS, FAM162A, TNFRSF10B, NCOA7, DRAM1, MDM2, SLC2A1, FST, PRNP, GRAMD1B, FRMD8, TMEM175, TPBG, NFKBIZ, AK4, CSGALNACT2, C19orf25, MTRNR2L12, CD82, SEC31B, AVPI1, KLF5, CES2, TAB3,
SLC3A2, CD55, RHBDF1, B4GALT1, PTP4A1, ZNF23, RPL23AP82, ATF4, FOSL1, PARD6G, ABL2, GLTP, FDXR, TMEM158, PPP1R3C, MEF2D, LNPK, RELB, BLCAP, KICS2, AC009299.4, GNG11, RORA, OGT, TNFAIP3

Down-regulated or lower (250):
ACTB, ACTG1, ANLN, ANP32E, ANXA1, ANXA10, AP1M2, APOBEC3B, ARHGAP11A, ARHGEF39, ARL15, ARSI, ASPM, AURKA, BEX3, BIN1, BMP4, BUB1, BUB1B, C8orf82, CALM1, CAP2, CBX2, CCDC3, CCDC88A,
CCNA2, CCNB1, CCNB2, CCNF, CDC20, CDC25B, CDCA2, CDCA3, CDKN3, CENPA, CENPE, CENPH, CENPI, CEP55, CFDP1, CHD1L, CHLSN, CRABP2, CREB3L1, CRYZ, CSDC2, CUL4B, CXCL14, CYB561, CYB5A,
CYP24A1, DBN1, DCAF6, DCHS2, DCPS, DDAH2, DEPDC1B, DHCR24, DHRS2, DLGAP5, DNMT3B, DYNC2I2, EBP, EIF4A1, EIF4G2, EMP3, ERG28, ESPL1, FADS1, FADS2, FAM111B, FAM171A1, FDFT1, FDPS, FKBP3,
FOXRED2, FZD2, GALK1, GAS2L3, GDF11, GLS, GTSE1, H2AC6, H2AX, H2BC11, H2BC12, H2BC12L, H2BC4, H4C8, H4C9, HACL1, HAUS1, HDGF, HEXIM1, HJURP, HMGB1, HMGB3, HMGCR, HMGCS1, HMGN2,
HMGN3, HMMR, HNRNPA1, HNRNPA2B1, HNRNPA3, HNRNPD, HNRNPH3, HNRNPL, HSD17B4, HSP90AA1, HSPA1A, HSPB1, HSPH1, IDH1, IDI1, INSIG1, INTS8, JADE2, JPT1, KIAA0930, KIF11, KIF20A, KIF2C, KIF4A, KNL1,
KNSTRN, KPNA2, LCTL, LMNB1, LSS, MAGEA10, MAGED1, MAP1B, MARCKSL1, MAZ, MCM3, MCM6, MCM7, MCRS1, MFSD1, MLLT11, MPDU1, MVD, MVK, MXD3, MYBL2, NAP1L3, NCAPH, NDC80, NDRG3,
NEK2, NES, NRDC, NREP, NUSAP1, OIP5, ORAI2, OXCT1, PAFAH1B3, PALM3, PAPSS1, PARP2, PCIF1, PDLIM7, PHF19, PHF23, PIF1, PIMREG, PLIN3, PLK1, PMF1, PPP1CC, PPP2R5D, PRAME, PREX1,
PRKAR2B, PSD3, PSMB6, PSMC3, PSRC1, PTGR1, PTMA, PTMS, PTOV1, QPRT, RAB15, RAB31, RBMX, RHOBTB1, RHOBTB3, RP11-673C5.1, RPS6KA4, RRM2, SACK1D, SAPCD2, SH3BP5, SKA2, SLC25A10, SLC40A1, SMARCA1,
SMARCB1, SMC4, SPAG5, SPAG7, SPC25, SPR, STAT6, STMN1, STRA6, SYNPO, TAX1BP3, TBC1D23, TCF3, TCF4, TENM3, TGFBI, TIPE1, TLN2, TMSB4X, TNS3, TOP2B, TPM1, TRIM6, TRO, TROAP,
TRPM2, TSPAN17, TUBA1B, TUBA1C, TUBA3C, TUBB, TUBB2B, TUBB3, TUBB4B, UBB, UBE2C, UBE2S, UGP2, UHRF1, UNC13D, UQCC2, USP13, UTRN, VAT1, VDAC3, WDFY1, YWHAQ, ZDHHC2, ZNF532, ZWILCH
